# RAB3B

Organism: Homo sapiens
Source: CM4AI KOLF21J CRISPRi Gene Perturbation Atlas, Harmonizome

Up-regulated genes (226):
AARSD1 ACTA2 AIPL1 AKIP1 AKR7A2 AKR7A3 ALDH8A1 AMACR AMN1 ANKRD65 ARL4A ARR3 ASB12 ASCL2 ASIC3 ATP2B3 AVPR1A AVPR1B BFSP2 BPNT1 BSX C11orf91 C1orf21 C20orf202 C7
C8orf89 CASP7 CATSPER3 CBLIF CD48 CD96 CDC34 CDC42 CDKN2B CEACAM7 CELF6 CELSR1 CFAP157 CFAP299 CFAP53 CFAP77 CHRNA6 CIMIP7 CLEC18C CLEC20A CNR2 CNTF COL6A3 COX6A2 CRIP1
CTRL CYP2A13 CYSRT1 DEFB135 DNAJB6 DND1 DPEP3 DRGX DYNLL1 DYNLT1 EMX1 EPCIP EPHA1 FABP9 FAM163A FH FOLR1 FPR2 FRAT1 GALNTL5 GALR2 GFY GNLY GOLGA6C GPR22
GTF2A1L GUCY2F H3C14 HDAC3 HLX HSPA1L ICAM5 IL2RG ITGA8 ITGAX ITGBL1 ITK KCNIP2 KCNJ1 KHDC1L KLF2 KRT15 KY LBHD2 LCN12 LDB2 LEP LIPJ LOXHD1 LRAT
LRRC38 MAFA MAGEB1 MAGEB17 MAGIX MANBA MC5R MED27 MEX3B MGP MMP20 MNX1 MPIG6B MROH2A MS4A12 MUSK MYH13 MYL7 MYOF NHLRC4 NIM1K NMNAT3 NOP10 NPIPA7 NR4A3
NUDT18 NUTM2B NUTM2D OPRL1 OR14A16 OR2A5 OR2J3 OR7C1 OSBPL5 OTOF OTOP1 OTUD6A PATE3 PDF PGGHG PHPT1 PIK3R6 PKD2L1 PLA2G5 PMAIP1 PNCK PRDM6 PRDM7 PRH1-TAS2R14 PRODH2
PRPF8 PRR15L PSCA PSG8 PYM1 RAC2 RAG1 RCVRN RGCC RGS13 RIBC2 ROPN1L RRAS2 SCGB1A1 SCN10A SCRT2 SDSL SERPINB1 SH2D4B SH3GLB2 SHC3 SHISA8 SHOX SIGLEC10 SLC13A5
SLC23A3 SLC2A7 SLC5A6 SLC7A9 SMARCE1 SOAT2 SPATA31A1 SPDYA SPDYC SPEGNB SPIB SPINK9 SQSTM1 SRD5A1 STPG3 STRA6 SYNGR4 SYT10 TAF1B TAFA3 TAS2R5 TBATA TBC1D10C TBPL2 TBX10
TCEA3 TCOF1 TDRD6 TDRD9 TDRKH TEX53 THEM5 TLE6 TMC8 TMEM119 TMEM158 TMEM171 TMEM196 TMEM53 TMEM71 TMPRSS11A TNFSF15 TRIM7 TRIM77 TTC16 UGT2B7 VSIG8 YIPF6 ZNF503 ZNF831
ZNRD2
